Organism: Homo sapiens
Source: Enrichr library RummaGEO DrugPerturbations 2025
Set type: genes differentially expressed after treatment with a drug or compound
Resource: https://rummageo.com/

Up-regulated or higher (1608):
AAK1 ABCB1 ABCD2 ABCF2 ABCF3 ABHD15 ABHD3 ABLIM1 ABT1 ACAA2 ACER3 ACLY ACO1 ACOT9 ACSL1 ACSL6 ACTR1A ACTR3 ACTR5 ADAMTS1 ADAMTSL5 ADARB1 ADCK2 ADCY9 ADD1
ADGRB1 ADGRB3 ADGRE5 ADI1 ADNP2 AFF4 AFTPH AGFG1 AGFG2 AGL AGO2 AGPAT2 AGTRAP AHCTF1 AHNAK AK1 AKAP11 AKAP13 AKR1D1 ALG11 ALG5 ALG8 ALPK1 AMER1 AMER2
ANAPC2 ANKRD11 ANKRD13A ANKRD17 ANKRD27 ANKRD39 ANO10 ANXA11 ANXA9 AP1G1 AP3D1 AP4E1 APBB1 APOBEC3B ARCN1 ARF4 ARFGEF1 ARFIP2 ARHGAP21 ARHGAP26 ARHGEF12 ARHGEF16 ARHGEF5 ARID1B ARK2N
ARL15 ARMC7 ARMCX3 ARMCX5-GPRASP2 ARPC2 ASH1L ASPM ASXL2 ATAD3A ATAD3B ATG2A ATG4A ATOH8 ATOSA ATP11A ATP1B3 ATP5F1A ATP5MK ATP5PF ATP5PO ATP6V0D1 ATP6V0E1 ATP6V1C1 ATP6V1H ATP7B
ATP8B2 ATXN1 ATXN1L AVPR2 B2M B3GNT3 B3GNT9 BAG3 BAHD1 BAIAP2 BAK1 BARX2 BASP1 BATF3 BAZ2B BBX BCAN BCAP31 BCHE BCORL1 BDP1 BEND7 BEX2 BEX4 BICD2
BIRC5 BIRC6 BLMH BLOC1S3 BLTP1 BLTP2 BMAL1 BMF BMP2K BMS1 BOD1L1 BPGM BPTF BRCA2 BRCC3 BRD3OS BRD8 BRINP3 BRMS1L BSG BTN2A1 BTN2A2 BUB1B C11orf98 C18orf54
C19orf47 C1GALT1C1 C1GALT1C1L C1orf174 C1orf87 C2CD2L C2CD3 C5orf63 C8orf76 CA2 CAB39 CABLES1 CADM4 CALCOCO2 CALR CAMTA1 CAP1 CAPRIN1 CAPZB CARD6 CASC3 CASP3 CASP8 CASZ1 CBL
CBR1 CBX8 CC2D1A CC2D2A CCAR1 CCDC102A CCDC120 CCDC149 CCDC186 CCDC22 CCDC32 CCDC47 CCDC50 CCDC66 CCDC69 CCDC86 CCDC97 CCNB1 CCNB2 CCNC CCNJ CCNYL1 CCSER2 CCT7 CCT8
CD2BP2 CD9 CDC123 CDC23 CDC25C CDC34 CDC37 CDC37L1 CDC6 CDCA8 CDH10 CDH12 CDIPT CDK11A CDK11B CDK12 CDK2AP2 CDK7 CDKL2 CDKL5 CDKN1C CDKN2D CDR2 CDS2 CDV3
CELSR3 CENPA CENPQ CEP104 CEP15 CEP162 CEP350 CEP43 CEP95 CFAP119 CFAP298 CFAP410 CFAP65 CHAD CHAF1A CHCHD3 CHD7 CHI3L2 CHKA CHMP1B CHORDC1 CHPF2 CHRNA3 CHST10 CHST12
CHUK CIAO2B CIITA CKS2 CLCN2 CLCN4 CLCNKA CLEC16A CLINT1 CLOCK CLPTM1 CLPTM1L CLPX CLSPN CLSTN1 CLTA CLTB CLTC CNOT1 CNOT11 COA3 COA7 COL12A1 COL1A1 COLEC11
COPB2 COPRS COPS4 CORO1B COX11 COX5B COXFA4L3 CPPED1 CREBBP CRLF3 CRMP1 CRY1 CSNK2A2 CSRNP3 CSTB CSTF2 CTBP2 CTDP1 CTNNA1 CTNNBIP1 CTNND2 CTR9 CTSD CTSV CTTN
CUL2 CUL3 CWC22 CWC27 CYB5B CYLD CYSTM1 DAPK3 DAPL1 DAZAP1 DCAF1 DCAF13 DCDC2 DCPS DCT DCTN3 DCTN5 DCUN1D1 DCUN1D5 DDB1 DDHD2 DDI2 DDX1 DDX10 DDX19A
DDX27 DDX46 DDX5 DDX52 DENND4C DEPDC7 DEXI DGKQ DGKZ DHCR7 DHX15 DHX16 DHX38 DHX8 DIAPH1 DIS3 DLG1 DMXL1 DMXL2 DNAAF11 DNAH17 DNAJA1 DNAJB1 DNAJC11 DNAJC13
DNAJC15 DNAJC28 DNAJC3 DNAJC9 DNASE2 DNMT1 DOCK3 DOCK9 DOK3 DOLK DONSON DPEP2 DPP8 DPP9 DROSHA DSPP DST DSTN DSTYK DTNBP1 DUSP14 DUSP22 DUSP3 DUT DVL1
DYM DYNC1LI2 DYNLL2 DYRK1A E2F1 EBNA1BP2 ECD ECT2 EDA EDC4 EDIL3 EDRF1 EEF1AKMT4 EEF1E1 EFR3A EGFL7 EGLN2 EHD1 EHD4 EI24 EID2 EIF1AD EIF2B4 EIF4E2 EIF4G1
EIF4G2 EIF4G3 EIF5B ELAVL1 ELL ELL3 ELOC ELOF1 ELOVL4 ELP2 EMC3 EMC4 EMC7 EMILIN2 EML6 ENKD1 ENTPD7 ENTPD8 EPCAM EPG5 EPHA7 EPM2AIP1 EPS15L1 EPS8L1 ERAP2
ERBB2 ERBB4 ERBIN ERC1 ERC2 ERCC6L ERCC6L2 ERICH5 ERP44 ERRFI1 ESCO1 ETF1 ETV5 EXOC6B EXOC7 EXOC8 EXOSC10 EXOSC3 EXOSC7 EXT2 EYA4 F2RL1 FA2H FADD FAF2
FAHD1 FAIM FAM107B FAM111B FAM117A FAM117B FAM135A FAM13B FAM168A FAM168B FAM222A FAM222B FAM32A FAM53C FAM91A1 FANCB FARSA FASTKD5 FAT4 FBH1 FBXL16 FBXO11 FBXO27 FBXO3 FBXO9
FBXW11 FCHO1 FCHSD1 FEM1C FEN1 FILIP1 FIRRM FITM2 FKBP5 FKBPL FNBP1 FNDC7 FNIP2 FRAT1 FREY1 FRG1 FRMD8 FRYL FSCN1 FTL FTSJ1 FTSJ3 FZD5 FZD6 GABARAPL2
GABPA GABRQ GAK GALM GALNT10 GAN GAPDHS GAPVD1 GATD1 GBA1 GCA GDI2 GEMIN5 GEMIN6 GET4 GFI1 GFOD1 GFOD2 GFUS GGA2 GGH GIGYF2 GINS2 GINS3 GJB7
GJD3 GK GLRX3 GMIP GMPPB GNA11 GNAL GNB1 GNL2 GOLGA4 GOLGA8G GOLGB1 GORASP2 GOSR2 GPATCH11 GPATCH4 GPATCH8 GPD1L GPKOW GPR37 GPRIN1 GREB1L GRIPAP1 GSK3B GSPT1
GTF2B GTF2E2 GTF2F1 GTF3C1 GTF3C4 GTF3C5 GUCY1B1 H1-2 H2AC19 H2AX H2BC11 H4C15 HABP4 HAP1 HARS1 HAUS1 HCFC1 HDAC1 HDAC5 HDLBP HECTD3 HELZ HERC1 HERC2 HERC4
HERC5 HEYL HIF1AN HIGD1B HIVEP2 HJURP HLA-C HLA-DMB HLA-DQB2 HLA-DRB3 HLA-E HMX3 HNRNPAB HNRNPM HOMER2 HOOK2 HPS3 HRAS HSD17B7 HSD3B7 HSP90AB1 HSPA14 HSPA1B HSPA4 HSPA5
HSPA8 HSPH1 HTRA4 HUS1 HUWE1 HYCC2 ICE1 ICMT ID4 IDH1 IDH3B IER3 IER5L IFFO2 IFIH1 IFIT1 IFT20 IGF2R IGFBP7 IGFBPL1 IL10RA IL6R ILRUN IMPDH1 INPP5F
INTS8 IQSEC1 IRF6 IRGQ ISOC1 IST1 ITGB3 ITM2B ITPR2 ITPR3 ITPRIP ITSN1 ITSN2 IWS1 JHY JMJD6 JPH3 JRK KARS1 KCNH8 KCNK13 KCNN4 KDF1 KDM2A KDM3B
KDM5B KDSR KIAA0319 KIAA0513 KIAA2013 KIDINS220 KIF13A KIF1B KIF20A KIF22 KIF3B KIF3C KIF5C KIFBP KIFC1 KIN KLHL21 KLRG2 KMT2A KMT2C KNSTRN KPNA1 KPNA2 KPNA3 KRT19
LAMP1 LARP1 LASP1 LATS1 LCOR LDB2 LEO1 LGALS8 LGR4 LHB LHX4 LIG4 LMAN2L LMBR1 LMNA LMTK2 LMX1B LRFN1 LRP2 LRPAP1 LRRC3 LRRC47 LRRC59 LRRC8A LRRC8E
LRRK1 LRRN2 LTN1 LUZP1 LXN LYN LYNX1-SLURP2 LYSMD3 LYST MAB21L1 MACF1 MACROH2A1 MAD2L1BP MAF1 MAFG MAGEH1 MALT1 MAML1 MAMLD1 MANF MAP1LC3A MAP1LC3B MAP1S MAP2K3 MAP2K6
MAP3K14 MAP3K3 MAPK14 MAPK8IP1 MAPK9 MAPKAP1 MAPKAPK2 MAPRE1 MAPRE2 MAPRE3 MARCHF5 MARCHF8 MARK2 MARS2 MBD1 MBD3L1 MBD4 MCM10 MCM3AP MCM6 MCMBP MDGA2 MDN1 MECOM MED12
MED13 MED17 MED27 MEGF9 MELK MFAP2 MFAP3 MFN1 MFN2 MFSD2A MGA MIB2 MIER3 MIGA2 MINDY2 MINPP1 MIXL1 MKI67 MLKL MLLT1 MMADHC MMP1 MORF4L2 MPC1 MPC2
MPHOSPH8 MPP2 MPP3 MPV17L2 MPZ MPZL1 MPZL2 MRFAP1 MROH1 MRPL13 MRPL14 MRPL41 MRPL50 MRPS6 MRS2 MRTFB MRTO4 MSI2 MSL1 MSL3 MTCH1 MTDH MTFR1L MTHFR MTM1
MTMR1 MTMR6 MTNAP1 MTOR MTRF1L MTSS2 MYBL2 MYCBP2 MYCL MYDGF MYEF2 MYH14 MYO5A NAA15 NAA35 NAALAD2 NACC2 NANS NARS1 NAXE NBEAL1 NCAPD3 NCAPG2 NCBP1 NCF1
NCLN NCOA1 NCOA3 NCR3LG1 NDRG3 NDST1 NDST4 NDUFAB1 NDUFAF2 NDUFAF4 NDUFAF7 NDUFB11 NDUFB3 NDUFB9 NDUFV3 NECTIN2 NEDD4L NELFCD NES NEU3 NF1 NFAT5 NFRKB NIBAN2 NIPAL2
NKRF NLRP11 NME1-NME2 NMT2 NOC2L NOL11 NOL4L NOL8 NOMO1 NOMO2 NOP14 NOP16 NOP58 NPC1 NPTX1 NPY1R NPY5R NR2E1 NR3C2 NRIP3 NRP1 NSDHL NSMCE2 NSMCE3 NSUN6
NT5C1A NUBP2 NUDT19 NUDT5 NUDT9 NUFIP2 NUP153 NUP188 NUP93 NUP98 NXF1 OAS3 OAT OAZ1 OAZ2 OCIAD2 OGFOD1 OIP5 OPTN OR10K1 OR4E1 OSBPL11 OSBPL2 OSER1 OSTN
OTUB1 PAF1 PAIP2 PALM2AKAP2 PANK4 PARK7 PARP14 PARP4 PARP9 PCBP4 PCDH9 PCDHA10 PCDHB2 PCGF3 PCNT PCYT1A PDCD10 PDCD5 PDE11A PDE4A PDE4DIP PDE5A PDHX PDIA6 PDLIM5
PDPK1 PDPR PDRG1 PDS5A PDXDC1 PDZD8 PEAK1 PEPD PFDN1 PGM2L1 PGR PHAX PHB1 PHF13 PHF2 PHF20L1 PHF21A PHF8 PHKG2 PHLPP1 PHLPP2 PHRF1 PHTF1 PI4K2A PICALM
PIGG PIK3AP1 PIK3C2A PIK3C3 PIK3R4 PIKFYVE PINK1 PIP5K1C PITPNM1 PJA1 PKIG PKP4 PLA2G4A PLAGL2 PLCL1 PLEKHH2 PLEKHM1 PLEKHM2 PLIN4 PLP2 PLXNA1 PM20D1 PMP22 PNMA8B PNO1
POGLUT2 POLA2 POLG2 POLK POLR2B POLR2H POLR3A POMT1 PPA1 PPARGC1B PPIC PPID PPIL1 PPL PPM1E PPM1L PPP1R15B PPP1R26 PPP1R3D PPP1R7 PPP1R9B PPP2R1B PPP2R2C PPP2R2D PPP2R5D
PQBP1 PRDM2 PRDX1 PRDX4 PREB PRKAR2A PRNP PROC PROSER1 PRP4K PRPF19 PRPF3 PRPF4 PRPS2 PRR15 PRR36 PRRG1 PSENEN PSMA4 PSMC2 PSMC3 PSMC4 PSMD1 PSMD10 PSMD2
PSMD6 PSMD8 PSME3 PSME4 PSMF1 PSMG1 PTDSS1 PTGES2 PTPN12 PTRH2 PTTG1IP PUDP PURA PVR PXDN PXMP4 PYDC1 QNG1 QPCT QRFPR QRICH2 QTRT2 RAB11A RAB11FIP1 RAB1A
RAB29 RAB5IF RAB7A RAD18 RAD54L2 RAI1 RAI2 RALB RALGAPA2 RANBP2 RAP1GAP2 RAP2A RAPGEF2 RAPGEF6 RAPH1 RARS1 RASAL1 RASGRF2 RASSF7 RBBP5 RBM12 RBM15 RBM20 RBM33 RBM39
RBM41 RBM42 RBP7 RBPMS2 RC3H2 RCAN1 RELA RELCH RELL2 RELT REPS1 REPS2 RER1 RERE REXO4 RFC3 RFX6 RGL2 RGPD1 RHOBTB3 RHPN1 RHPN2 RIC1 RIOK1 RIPK4
RIPOR1 RMC1 RNASE3 RNASEH2A RNASEH2B RNF13 RNF38 RNF40 RNF6 RNF8 ROCK1 RPN1 RPP30 RPRD1A RPUSD1 RRP1B RRS1 RSPRY1 RTKN RTKN2 RTL8A RTL8B RTN4 RTN4RL2 RTTN
RUFY1 RUNDC1 RWDD1 SAAL1 SACK1D SACS SAFB SALL1 SALL3 SAMD9 SAMHD1 SAP130 SAP30L SAPCD2 SAR1B SART1 SC5D SCAF8 SCD5 SCGB1D1 SCML2 SCN3B SCPEP1 SCRN1 SDF4
SDHB SEC13 SEC16A SEC23B SEC23IP SEC24A SEC24B SEC61A1 SEC61B SEC62 SECISBP2L SEMA4D SENP2 SEPHS2 SEPTIN2 SERPINB9 SERPINC1 SERPINE3 SERPINI1 SETD1A SETD2 SETX SEZ6L2 SF3B1 SFT2D1
SFXN1 SFXN3 SGCE SGO1 SGO2 SGTA SH2B1 SH2D3C SH3GL1 SH3GLB1 SHCBP1 SHQ1 SIM1 SKA1 SKP1 SLAIN2 SLC16A2 SLC16A4 SLC17A5 SLC17A9 SLC22A1 SLC25A12 SLC25A23 SLC25A27 SLC25A32
SLC25A4 SLC25A46 SLC25A5 SLC27A2 SLC30A3 SLC31A1 SLC35B1 SLC35E2B SLC36A1 SLC36A4 SLC38A12 SLC39A6 SLC39A7 SLC39A8 SLC46A3 SLC49A4 SLC4A7 SLC5A11 SLC67A2 SLC9A1 SLC9A7 SLC9D1 SLCO4C1 SLCO5A1 SLIT2
SLITRK3 SLITRK5 SLK SLTM SMAD2 SMARCA1 SMARCA2 SMARCA4 SMC3 SMG1 SMG5 SMPD1 SMURF2 SNAPC4 SNF8 SNPH SNRNP200 SNRNP70 SNRPB2 SNRPG SNX12 SNX15 SNX2 SNX3 SNX30
SNX33 SNX4 SOAT2 SON SORT1 SOS1 SOWAHB SOWAHC SOWAHD SPAG5 SPAG9 SPCS2 SPEG SPIN3 SPINK1 SPOCK3 SPRED2 SPSB1 SPTAN1 SPTY2D1 SQOR SRC SRP14 SRPRA SRPRB
SRRT SRSF1 SS18 SS18L2 SSH2 STAM STAMBP STAP2 STARD8 STARD9 STAT1 STEEP1 STIM2 STIP1 STK24 STK38 STK4 STOM STRBP STS STX10 STX19 STX3 STX7 STXBP2
STXBP5 SUGP1 SUGT1 SUMO1 SUPT5H SUPT6H SURF2 SURF4 SURF6 SYK SYNGR2 SYNJ1 SYT12 SYT3 SYTL5 SYVN1 TACC3 TADA2B TAF11 TAF1C TAF2 TAF5 TAF9 TAFA4 TAGLN2
TANC2 TANK TAOK1 TAOK2 TARDBP TAS1R3 TASOR2 TATDN2 TBC1D1 TBC1D13 TBC1D20 TBC1D25 TCEAL1 TCEAL6 TCP1 TDRD7 TECTA TES TET3 TEX11 TEX15 TEX2 TEX261 TEX264 TEX29
TFAP2A TFCP2L1 TFDP2 TFE3 TFG TGFA TGOLN2 TIMM13 TIMM23 TIMMDC1 TIPARP TJP1 TLK2 TLN1 TLR6 TMBIM1 TMCO1 TMED1 TMED3 TMEM126B TMEM177 TMEM185A TMEM198 TMEM201 TMEM33
TMEM50B TMEM59 TMEM86B TMOD3 TMSB15B TMSB15C TMUB2 TNFAIP1 TNFRSF1A TNIK TNK2 TNKS2 TOGARAM2 TOMM40 TOMM5 TOP1 TOPBP1 TOPORS TP53BP1 TP53INP2 TPGS2 TPMT TPP2 TPRG1L TPRN
TPX2 TRABD2A TRAM2 TRAPPC10 TRAPPC8 TRIB2 TRIM11 TRIM25 TRIM3 TRIM38 TRIM5 TRIM52 TRIM56 TRIM62 TRIP12 TRMT2B TRO TRRAP TSC1 TSPAN15 TSSC4 TTBK2 TTC1 TTK TTR
TUB TUBB TUBB2A TUBB4A TUBB4B TUBGCP4 TUSC2 TUT7 TXK TXNDC12 TXNDC9 TXNL1 TXNL4A TYW2 U2AF1 UAP1L1 UBA3 UBA5 UBAP2L UBE2A UBE2B UBE2D3 UBE2E3 UBE2F UBE2J2
UBE2K UBE2Q1 UBE4B UBIAD1 UBL3 UBN1 UBR1 UBR2 UBR3 UBXN2B UBXN6 UCHL3 UCK1 UGT8 UIMC1 UMPS UPF2 UQCC3 UQCRB UQCRFS1 USB1 USP24 USP34 USP37 USP38
USP39 USP54 USP7 USP8 UTP3 UTRN UXT VAMP7 VAV1 VBP1 VCPIP1 VDAC1 VDAC3 VGLL2 VMA21 VMP1 VPS13A VPS13D VPS18 VPS26B VPS26C VPS37C VPS4A VPS4B VSIG2
VTI1A WAPL WASHC2A WASHC2C WDCP WDFY3 WDR12 WDR4 WDR45 WDR46 WDR5 WDR55 WDR7 WHAMM WIPF2 WIPI1 WIPI2 WIZ WNK3 WRAP73 WWP1 XPO4 XPO5 XPO6 YIPF6
YKT6 YOD1 YTHDC2 YWHAB ZBTB40 ZBTB43 ZC3H15 ZC3H18 ZC3H3 ZDHHC11B ZDHHC19 ZDHHC20 ZDHHC5 ZDHHC9 ZFAT ZFHX4 ZFP36 ZHX1 ZIK1 ZKSCAN2 ZMPSTE24 ZMYND19 ZNF100 ZNF106 ZNF174
ZNF207 ZNF212 ZNF227 ZNF234 ZNF24 ZNF263 ZNF275 ZNF276 ZNF28 ZNF283 ZNF318 ZNF331 ZNF334 ZNF35 ZNF37A ZNF385D ZNF41 ZNF429 ZNF43 ZNF433 ZNF440 ZNF470 ZNF493 ZNF518A ZNF518B
ZNF525 ZNF563 ZNF570 ZNF595 ZNF652 ZNF66 ZNF671 ZNF69 ZNF696 ZNF700 ZNF701 ZNF726 ZNF730 ZNF738 ZNF761 ZNF778 ZNF808 ZNF81 ZNF813 ZNF83 ZNF85 ZNF878 ZNF888 ZNF90 ZNF91
ZNF93 ZRANB1 ZSCAN16 ZSWIM4 ZWILCH ZWINT ZYG11A ZYX

Down-regulated or lower (863):
RPL22L1, ADGRA2, CDH15, POLR3B, PITPNB, TTC7B, KIF13B, ATF7, RTN4RL1, PARP2, LLGL1, JAG1, TRIP6, CACNA2D1, TMX1, KLHL42, DCAF5, PLAT, PCBP2, MINK1, SDHA, APOBEC3C, GNB3, CACNA1C, HOXD10,
SCARB1, CCDC8, STC1, TNRC18, B4GALNT3, MANBA, CRELD2, XPO7, MSX2, HOXB3, DLST, STMN3, FKBP9, HOXB6, CHST11, TERT, TXN2, ADGRG4, ATPAF2, ROBO1, SPATA7, ZDHHC22, DOK1, DUSP4, EPN2,
TRIOBP, GALC, C22orf39, NCOA3, PTCHD1, XYLT1, TUBE1, UBE2C, HAUS4, VEZT, PITPNA, TSR1, SMARCB1, CNNM1, PCK2, ADAMTS17, TRIM28, ULK2, C8orf58, CNTROB, PLBD2, TSPO, PDLIM2, CAMTA2, REEP4,
NRXN3, DENND5A, CPT2, SYDE1, SLC37A3, CAMK4, CUX2, PSMA6, GGT1, BAZ1A, CBX5, FOSL1, TACC2, XRCC6, TC2N, BNIP3L, PCM1, SOX7, ANGEL2, CCDC25, NUP210, PFKFB4, MBNL3, IFITM1, LEPROTL1,
MTURN, AMPD3, LAMA5, SLPI, SMYD4, SERPINE2, TLCD3A, CERS6, NKD2, PELP1, KCNJ8, MAP2K4, ARHGAP8, FXR2, CARS1, SORL1, CYB5R3, NUDT4, PA2G4, RRP15, PPM1H, ACTG1, TRIM71, ADSL, SLC6A8,
COL5A1, PITPNM2, PFN1, COPS3, ITGAE, ASNS, COLGALT2, NINJ2, CCDC85C, ERO1A, PLAGL1, HPS4, TUSC3, EGLN3, GRM8, XPNPEP3, SCN9A, CYB5D1, RABEP1, SACK1H, RASL11B, CDCA7L, CD99, ZBTB1, ALDH16A1,
XTBD1, METTL16, SGSM2, OTUB2, PBX2, CAMKK1, LOX, SH3BGRL, HMGN2, KREMEN1, FLII, KCND2, GNAZ, CKB, PADI2, PPP3CC, SARAF, EIF4A1, IRF2BPL, PIGL, TTC5, RTN1, ASAH1, TRIB1, MYH10,
HOOK2, FSTL1, STC2, TMED10, PRPF31, LRRC41, EIF2S3, AARS1, MIS12, PSPH, RTL10, CS, FAM216A, ATP5MC2, AFF2, INTS9, KBTBD11, NID2, TKFC, CAMK1D, SEPTIN8, NME4, BCR, PPFIA4, KLF5,
SCARB2, VAMP2, OBSCN, ZNF532, HHAT, ADIPOR2, HS3ST3B1, VPS37A, CELF2, CHD1L, PLD6, ZNF287, NENF, FKBP10, NDRG1, TRIM9, AREL1, VRK1, FLRT3, SCARF2, KRT8, GAS6, RNF135, UNC5B, IRS4,
ZNF624, NOG, ELAC2, VPS45, JDP2, CINP, FAM3C, ACADVL, CLU, SEL1L, CNTN4, HOXB4, ACADS, RNF157, ALKBH5, RERG, LGR5, MYD88, SMAD9, SPATA21, DDR2, TMTC2, PACS1, PHLDA1, DRG2,
SUMF2, MAPK7, OVCA2, UNC119B, NUP88, DACT1, COL6A1, ALDH5A1, ZFYVE1, TMEM260, SARS1, LIPE, MOV10, MFHAS1, MARVELD1, SSBP3, KIAA0930, NAA38, LONRF1, LETMD1, MEGF6, RPAIN, IL12RB2, UBR7, STK31,
RGS17, ABRAXAS1, SHMT1, UCP2, UBE2QL1, RGS7, DALRD3, SLIT3, GMPR2, ZNF551, RUNX1T1, KATNAL2, R3HDM2, RPL3, DCAKD, FLRT2, CXCL12, MTHFD1, BCL11B, CERK, QDPR, DISC1, BCAM, UNC13A, RFTN1,
EIF3D, BACE2, DOCK5, FAM234B, POLR1A, GSTZ1, SPECC1, AFF3, SLC38A1, SIX1, RPL4, COX10, RAB2B, SERBP1, AP1S2, GEMIN2, RPL6, ERMAP, CARS2, ARF6, ARRB2, SLCO3A1, SRD5A1, CKAP4, SFRP1,
TOX3, SCARA3, RPL26, SPTLC2, PRRX1, CSPG5, MMP16, NHSL1, SOCS2, MAF, MTA1, PSMD5, DVL2, SCMH1, RORA, GAMT, VCAN, ATF4, CPNE8, TMEM256, SHISA2, OSGEP, HOXC11, SMG6, NCOR1,
CA12, CDPF1, R3HCC1, ABCB10, COQ5, MMAA, DYNLT2B, DNAL4, ATL3, BPNT2, LZTS1, DHX33, TMED8, MXRA7, CALHM6, METAP1, TSPAN12, LMBR1, MPRIP, ATP6V1E1, PPM1F, TMEM106C, ADORA2B, PTK2B, RAN,
FRS3, BIN3, ENTPD5, COL18A1, SLC25A36, PHGDH, STING1, MDP1, SORCS1, SHMT2, KCNG1, NEURL4, RBMS2, LIMK2, PPP2R5C, CNRIP1, KCNQ2, ALDH3A2, SEMA6D, DLGAP3, SAV1, UBASH3B, FBXL7, AURKB, NXN,
GABARAP, TTC28, JCAD, HNRNPA1, UBE2G1, SPON1, PRKCQ, RPS5, THSD7A, COL2A1, MLLT10, BCKDHA, MTMR7, ZC3H7B, ZNF395, SCIN, ST6GALNAC3, COL23A1, TSHZ2, GFRA1, ANGPTL2, MACROD1, CELSR1, KIAA0753, FOXN3,
FBXW8, AK4, P4HA1, PFAS, SPAG7, GID4, EXT1, B9D1, SAT2, GRAMD4, PNMA1, CPNE7, TRIM35, BCAR3, PRKAA1, CAMKK2, BMP1, TMEM69, BAHCC1, PARVB, BACE1, FOXA2, SART3, BMP2, TNFRSF10D,
RPH3AL, FBXO17, COPS7A, ALDH6A1, UBB, CABIN1, CENPV, FCF1, SLC25A37, B4GAT1, LTA4H, SGCD, SLC25A6, PFKFB3, UNC5D, CLIC4, TM7SF3, HILPDA, SIPA1L1, VAPB, CSNK1E, SOX11, ARFGAP3, FAM13C, ACYP1,
ZDHHC2, CHST3, PRPF8, TM9SF1, MAL2, WASHC4, SDC2, RAB5B, RAB15, HOXA6, MTMR9, RANBP1, ASIC1, ERP29, LYPD6, INTS10, MRC2, ABR, WARS1, BTF3L4, PRKCH, ZNRF3, SYCE3, EGFR, YWHAE,
PSAT1, SULT1A1, RGS3, RPS4X, PEMT, FZD1, BTNL9, ZNF84, RHBDD3, PHF20, ZNF141, LPCAT1, NBDY, ZNF362, TOM1L2, STEAP2, ACO2, NNT, NEFL, TENM4, PAWR, KCNMA1, NAT14, UXT, SELENOP,
GRB10, SALL2, MTCL2, BMP7, PTGER2, GTF2H3, CHD3, SULT4A1, SULF2, CZIB, CA5B, GMDS, ABTB3, EML1, MCPH1, SLC11A2, CHMP4B, FLT4, BRD1, FOXRED2, KCTD15, TNKS, SLC2A1, STRN3, TENM3,
RIN3, ENPEP, CYB5D2, NIPSNAP2, ST3GAL3, DDX24, GUCD1, ZFP36L1, FGFR2, CDCA2, IDH2, PPP2R2A, KCNQ4, LRRC8D, PCNX1, FOXA1, SCO1, MAPK12, KHDRBS3, TTYH2, RASA3, ITGA4, HDHD5, SLC25A3, CEP170B,
NXPH4, ADAMTS3, GLOD4, BCL7A, CKS1B, TRHDE, PSMB6, SENP3, TNFRSF10B, EVL, INF2, C1QBP, NIPAL3, SMARCD1, CAPN1, PYGL, HMGA2, CALCB, DLX5, KLHL22, PGM1, WBP11, YRDC, KCTD9, LRRN3,
H1-0, CAPN2, DDTL, OTX2, APEX1, SLC7A2, BACC1, TPI1, OAF, FADS2, EPPK1, MYBBP1A, AHCYL1, USP11, NDUFS2, PTGER4, YARS1, CDH11, SLC25A1, GDNF, PHB2, CLMP, ETNK1, ATXN10, VEGFC,
BRI3BP, PNMA2, GALNT18, IRAK3, GALP, RRP7A, XK, IQCJ-SCHIP1, RPL5, TNFRSF10A, CNOT7, ARHGAP44, ENPP2, CXCL16, NBPF15, LAMB1, SLC7A11, GPBP1L1, EIF3L, NCKAP5, KLF10, MYOM2, BRF1, ZNF354C, CTSB,
DMTN, TP53, TRAPPC2, ABHD14B, ZNF232, AGPAT5, TRAF3, SIX4, ERG28, MYO1E, SLC6A15, SINHCAF, ZNF783, CCNB1IP1, SLC39A14, SLC16A5, PRPSAP2, BCAT1, MN1, RHNO1, GATAD1, EPHB1, ENO2, GALNT2, RPLP0,
FZD9, MSRB3, ST13, IGSF1, SEMA5B, WARS2, PHACTR1, EXD2, LGMN, CCAR2, GLI2, SMC1A, SLC24A3, TTC19, SLC47A1, SUPT16H, TVP23B, MAN2B1, PSD3, ARMCX2, EPHA4, FDFT1, RND2, SORBS3, MRPS35,
NGDN, TIMELESS, PTPRZ1, LRATD2, CARNMT1, LAMA2, ALDH2, NDNF, GABRE, TOP3A, MED31, HRK, PKNOX2, RGS16, CHMP7, PAFAH1B1, SYT14, SNAP25, COL6A2, RABGGTA, NUDT3, ANKFY1, C12orf76, TMSB4X, NPC2,
RBFOX2, MICU3, NCBP3, HOXA5, NRDE2, TDP1, MTG1, SDC3, CRK, TSC22D3, STAT5A, DDX17, FGF13, COL14A1, POU3F3, PRDM4, EPS15, ZNF503, NADK2, RFC2, ACOT2, ZNF750, BNIP3, MEOX2, NLGN2,
SDHC, P3H3, BEX3, MIPOL1, PPP1R12C, PCCB, GSTP1, ERI1, CDH24, LDHB, ELP3, CDC45, CNIH3, CTSO, CHODL, RPS6KA5, BTBD6, RAB11FIP4, RBM25, FHIP2B, NTN1, SLC43A2, ZNF839, KLHDC2, METTL27,
FAM120C, KIF26B, TWIST2, TMEM263, SLC35A3, NT5M, KIF26A, ASCC2, APOBEC3F, ADGRG2, NPTXR, COQ8B, PRMT5, BTBD2, TECPR2, RNPEP, ITPK1, IFI16, INKA2, KCTD8, NEK9, CDC42BPB, DCTN6, PLPP3, MRPL24,
RPL41, EBF2, ZNF268, NUCKS1, AS3MT, EIF5AL1, BBS4, MED11, WNT5A, JOSD1, VTI1B, UQCR10, RPL18, SLC25A11, DENND2B, CDH19, ACAD10, TMEM117, RPS14, PARP1, PFKP, EAPP, NEFM, FOLH1, MGST1,
RHBDF2, ZNF536, NALCN, LY6G6F, RILPL1, HS3ST3A1, ATP8A1, HTRA1, EFEMP1, DPYSL2, AEBP2, MIEF2, ATP5F1B, TMEM181, NAGA, ADAMTS5, GAPDH, ANKRD37, EXTL3, FABP5, MTHFD2, POLR3D, CLIP2, PARM1, EIF4B,
COQ4, TMEM164, RABL2B, WSCD1, GSE1, NFE2L1, HOXC4, PLOD2, FKBP11, LDHD, IAH1, ENTPD4, LIMCH1

Gene set: GSE158834 0 V 5 PALMITIC ACID HUMAN
Study: GSE158834
